# NVP-TNKS656 27924 human GSE55624 sample 3249

Organism: Homo sapiens
Source: Enrichr library Drug Perturbations from GEO
Set type: genes differentially expressed after treatment with a drug or compound
Resource: http://www.ncbi.nlm.nih.gov/geo/

Up-regulated or higher (260):
TUBA1B, CNBP, GADD45A, RPL23, BZW2, EMP3, S100A11, PLEK2, CS, ELK3, DHX33, RPSA, ASAP2, DUSP6, ADIRF, LOC100507328, SH3PXD2A-AS1, HMGA1, SMS, ITGA2, INSIG2, WFDC3, ACSL5, DCTPP1, STARD7,
PSMB4, TOP1, CCDC86, JAG1, SGK1, TUBA1C, SNHG15, ACTG1, RRS1, NOG, WDR3, ODC1, NOC3L, TIMM9, NAA20, TCEAL4, SERPINE1, EIF5A, SPRY4-IT1, HNRNPA1, ARHGAP12, RPL23A, ASPH, CLDN7, WNT5A,
MRPS23, PHLDA1, FABP5, GZMB, NT5E, NME1, CD164, PRNP, TM4SF1, MLEC, DNTTIP1, DYNLT3, TXN, PLP2, FOSL1, PLIN2, AATF, RPL35, NPM1, FXYD5, BZW1, KLF6, EMG1, PPTC7, UCHL3,
RPL21, HSPA8, LDHA, NOP56, HK2, KIF18B, SACS, MT-ND2, HNRNPA1L2, LAMC2, SERPINA1, TMSB10, PTPRN2, GDI2, DDX21, S100A2, ETS1, PTMA, RPS20, CLIC1, RPL4, GNL3, RASSF3, NSUN2, NME1-NME2,
SLC35F2, LOC440983, MALL, KLF10, GPRC5A, MT1E, IER2, SMURF2, UBE2C, SH3BGRL3, S100A16, SH2D4A, RTN4, MAP2K3, IL32, TNFRSF1B, FOXO3, CBR3, LOC100505497, PKM, RLBP1, ERRFI1, RPL24, DKC1, HPCAL1,
KLK6, SMAGP, MRPS30, PPIP5K2, CCT2, RPL39, ERCC1, MT2A, RBP1, SLC25A32, VIM, NET1, ANXA2P2, AP1S2, ITGA6, TOMM6, NDRG1, PFN1, BRI3BP, SLC12A2, PNP, PFKFB3, UPP1, RPS18, UHRF1,
ABHD2, TUBB4B, NIP7, GLS, WDR43, RPS25, YTHDF1, LOC100505584, AMD1, PLAUR, RAB6A, MT1HL1, ARRDC3, RPS11, RPL9, RPL11, GTF2F2, ACTB, PMAIP1, STK39, SLC30A1, TSPAN5, DCBLD2, STEAP1, APOBEC3C,
RAB13, ZMPSTE24, SFN, IGFBP3, TPM4, MT1F, RIN2, HNRNPA1P10, SNHG1, YWHAG, CRYZ, PLD6, UBE2E2, LRRC47, SLC22A4, EEF1B2, RPL41, TGFBI, RPL27, EGR1, AEN, FRMD5, CORO2B, ETF1, DUSP5,
DNMBP, CDCA4, ADORA2B, EPHA4, GJB2, RPF2, TXNRD1, H2BC12, SAT1, MT1H, TNFRSF21, CD58, FERMT1, RNF149, ANAPC11, SH3KBP1, CDK4, ZNF697, TIMP1, ABCE1, IFRD1, MPHOSPH10, PMEPA1, KRT18, FAU,
MYL12A, MIR1244-3, CAPN2, RPL8, SDC4, YWHAZ, SERPINB1, DCLK1, PTDSS1, CORO1C, HMGN2, CYSTM1, SLC20A1, PRR20A, YAP1, AKAP12, NOP58, POLR1G, LOC728825, CDCP1, RRM2, EIF6, ANLN, C19orf33, NAA50,
ADAM19, PPIA, IER3, NRP1, MT1X, H3-3B, EMP1, HSP90AA1, RPL37A, ZNF703

Down-regulated or lower (340):
SLC7A8, MRPS6, FAM171B, RGCC, UGCG, ZNHIT3, PDHB, FMC1, LTA4H, NIPSNAP2, CTDSPL, DHRS2, SHMT2, IQGAP2, SLC35A5, WBP1L, LAMP3, TMEM258, AGL, CREBL2, SLC48A1, ACOT13, NDUFB5, ASS1, DERA,
LOC100506979, TPM1, LOC93622, FOXQ1, MARCKS, COPB1, EPDR1, PPM1B, NR2F1, AJUBA, GLI3, PLS1, CCNG1, IGFBP6, JUP, POC1B, SKA2, CTNNAL1, SLC7A7, EP300-AS1, VLDLR, GABARAP, SH3BGRL2, CBX1, ACSL3,
TMEM126A, RBBP7, CTDSP2, C2CD5, ERVMER34-1, CLIC4, PSG1, LOXL4, PKP2, TMEM14A, CEBPB, ZWINT, SLC2A3, ABHD6, TUBA1A, TNS3, MTURN, HMMR, HEBP1, BMP4, PPL, NGFR, CLDN11, IARS1, TRIM68,
CCDC3, ITM2B, CAV1, DHCR24, BEX3, TSPAN6, ARFGAP3, KIF20A, H1-10, PSAP, H2BC21, BAMBI, MYH10, TIPARP, MOB1B, UNC50, H1-0, MSMO1, COA6, TMEM47, HPGD, NUAK1, GABARAPL1, CDKN3, SLC7A5,
GARRE1, TUBB2B, LITAF, ARHGEF18, BEX2, NEBL, SHISA5, AMOTL2, ABHD3, C10orf95-AS1, TDP2, ZNF217, OAZ2, RHPN2, HSD17B11, PLS3, SUMO3, COMMD8, DKK3, DHX40, CYP24A1, GOLPH3L, SLC22A5, PKIG, SNAPC1,
MSX1, MRPL33, CHMP5, MTMR4, SCD, LOC100130468, TMEM45A, PSG9, PPP2R3A, TPD52L1, EEIG2, KLHL7, ITGB5, BCL2L15, NXT2, CRIP1, PPT1, NCAPD2, C1orf198, PCYOX1, HMGB3, YPEL5, THYN1, LOC100129550, KIAA1191,
IARS2, FKBP9, MAGED1, MPLKIP, TSPAN2, TMEM45B, DSN1, ID2, ACAT2, RPA3, CST1, KDM3B, AIF1L, GARS1, PAM, INAVA, ECH1, NDRG3, NDUFA9, PIM1, SLC2A14, MIR1915HG, AARS1, BACE2, SNHG20,
CREG1, PALS1, ALDH1A3, EAPP, KCNJ5, ARLN, CEMIP2, AMZ2, DDIT4, UBE2A, SKIDA1, GGH, SHROOM3, MARCKSL1, NLK, LPCAT2, IDH1, ICE2, MICU2, CDKN1B, PHYH, ADIPOR2, PODXL, GNG11, SNX6,
ASNS, OSBPL9, SGPL1, SLC16A1, CRY1, LRP11, TMEM139, TMEM263, USP32P2, HPS5, MRPS24, GTF2IP1, FAM169A, LYRM1, AS3MT, MXI1, UCP2, SLC39A10, TP53INP2, CYTH3, RUBCNL, SERINC5, GABARAPL2, NMI, STARD4,
MYADM, COX20, TSPAN31, HOXA1, SLC27A2, BNIP3L, PITPNA-AS1, VCP, INSIG1, ADI1, C16orf54, TMEM98, GLO1, HOTAIR, RMI2, IFTAP, RAD21, SDHA, ARPC1A, PCK2, LOC158960, NXN, UBTD2, F3, BET1,
DYNLL1, HEG1, DNAJB6, SACK1D, UBAP1, RB1CC1, PPME1, TUFT1, PDLIM1, HMGN3, LOC285074, ZNF45, NEIL3, FADS1, CDH1, KLHL5, NFE2L3, MIMS2, EHHADH, CD24, RHOBTB3, UGT1A8, UBQLN2, PIR, TOP2B,
COMMD9, OTUD1, STK38L, SLC38A2, SAV1, CDC42EP3, ANKRD1, PRSS16, JTB, RND3, ORAI3, RBP7, RASL11B, XPOT, CRIM1, RGS9, CLPTM1L, BORCS7, FOXM1, PSAT1, HSPA1B, PRAG1, ARMCX3, NUSAP1, C2CD3,
PPIC, COA5, SCN5A, GYG2, QARS, MKRN1, BOD1, PHGDH, HDAC1, CHCHD3, RETREG2, APCDD1, GPR137B, ZNF185, ARG2, GNG10, NELL2, PRKCI, CCN1, TMEM52B, UGT1A10, MARS1, LCN2, RRM2B, SLC5A3,
FZD7, SCRN1, NBPF15, ZBED5-AS1, RAB5B, INAFM2, SDHAP1, IDI1, TWSG1, CUL4B, ABLIM1, MT-ND3, LTBP2, DUSP14, GPX8

Study: GSE55624
